# BRD-K21680192_mitoxantrone_BT20_24_h_0.04_um

Organism: Homo sapiens
Source: Harmonizome dataset LINCS L1000 CMAP Signatures of Differentially Expressed Genes for Small Molecules
Set type: small molecule perturbation
Association: gene-small molecule associations by differential expression of gene following small molecule perturbation
Measurement: gene expression by L1000 assay

Increased expression (87):
- 1060P11.3
- ADRB2 (adrenoceptor beta 2)
- APOC1 (apolipoprotein C1)
- ARL4C (ARF like GTPase 4C)
- ATP1B1 (ATPase Na+/K+ transporting subunit beta 1)
- BCL11A (BCL11 transcription factor A)
- BEX1 (brain expressed X-linked 1)
- CCN1 (cellular communication network factor 1)
- CCN2 (cellular communication network factor 2)
- CDKN1A (cyclin dependent kinase inhibitor 1A)
- CDKN2A (cyclin dependent kinase inhibitor 2A)
- CELF2 (CUGBP Elav-like family member 2)
- CENPU (centromere protein U)
- CLGN (calmegin)
- COL3A1 (collagen type III alpha 1 chain)
- CRYAB (crystallin alpha B)
- CSRP2 (cysteine and glycine rich protein 2)
- CST3 (cystatin C)
- CXCL13 (C-X-C motif chemokine ligand 13)
- DCK (deoxycytidine kinase)
- DMD (dystrophin)
- DPYSL2 (dihydropyrimidinase like 2)
- DSG3 (desmoglein 3)
- DTL (denticleless E3 ubiquitin protein ligase adapter)
- DUSP1 (dual specificity phosphatase 1)
- DUSP14 (dual specificity phosphatase 14)
- EMP1 (epithelial membrane protein 1)
- ENO2 (enolase 2)
- EZH2 (enhancer of zeste 2 polycomb repressive complex 2 subunit)
- FANCI (FA complementation group I)
- FEN1 (flap structure-specific endonuclease 1)
- GADD45A (growth arrest and DNA damage inducible alpha)
- GADD45B (growth arrest and DNA damage inducible beta)
- GATM (glycine amidinotransferase)
- GEM (GTP binding protein overexpressed in skeletal muscle)
- GINS1 (GINS complex subunit 1)
- H2BC12 (H2B clustered histone 12)
- HBB (hemoglobin subunit beta)
- ICMT (isoprenylcysteine carboxyl methyltransferase)
- ID2 (inhibitor of DNA binding 2)
- IL2RG (interleukin 2 receptor subunit gamma)
- KLF4 (KLF transcription factor 4)
- KRT13 (keratin 13)
- KRT15 (keratin 15)
- KRT16 (keratin 16)
- KRT17 (keratin 17)
- KRT6A (keratin 6A)
- KRT6B (keratin 6B)
- LAMP5 (lysosome associated membrane protein 5)
- LGR5 (leucine rich repeat containing G protein-coupled receptor 5)
- LIG1 (DNA ligase 1)
- MAFF (MAF bZIP transcription factor F)
- MCM2 (minichromosome maintenance complex component 2)
- MCM5 (minichromosome maintenance complex component 5)
- MCM7 (minichromosome maintenance complex component 7)
- MTCL1 (microtubule crosslinking factor 1)
- MX1 (MX dynamin like GTPase 1)
- NEFL (neurofilament light chain)
- NIBAN1 (niban apoptosis regulator 1)
- NNMT (nicotinamide N-methyltransferase)
- OPN3 (opsin 3)
- PALLD (palladin, cytoskeletal associated protein)
- PEA15 (proliferation and apoptosis adaptor protein 15)
- PLOD2 (procollagen-lysine,2-oxoglutarate 5-dioxygenase 2)
- POLE2 (DNA polymerase epsilon 2, accessory subunit)
- PTGDS (prostaglandin D2 synthase)
- PXDC1 (PX domain containing 1)
- RAD51C (RAD51 paralog C)
- RCAN1 (regulator of calcineurin 1)
- REEP1 (receptor accessory protein 1)
- RGS2 (regulator of G protein signaling 2)
- RND3 (Rho family GTPase 3)
- RRM2 (ribonucleotide reductase regulatory subunit M2)
- SAMD4A (sterile alpha motif domain containing 4A)
- SCGB2A1 (secretoglobin family 2A member 1)
- SERPINB5 (serpin family B member 5)
- SLC20A1 (solute carrier family 20 member 1)
- SLC25A4 (solute carrier family 25 member 4)
- SPRR1B (small proline rich protein 1B)
- TACSTD2 (tumor associated calcium signal transducer 2)
- TBC1D9 (TBC1 domain family member 9)
- TFRC (transferrin receptor)
- TRIM2 (tripartite motif containing 2)
- TSPAN3 (tetraspanin 3)
- USP1 (ubiquitin specific peptidase 1)
- ZDHHC6 (zDHHC palmitoyltransferase 6)
- ZWINT (ZW10 interacting kinetochore protein)

Decreased expression (66):
A2M, ABCC4, ALCAM, ARHGAP6, ASPM, AURKA, CA12, CCNB2, CDC20, CENPE, CENPF, CHI3L1, CYP1B1, DLGAP5, DMBT1, DTX4, ELF5, EPHX1, FRZB, GPRC5A, GPX2, HMMR, HMOX1, HOXD1, HSPA1A,
ID1, IFT57, KCNJ15, KIF14, KIF20A, KYNU, LGALS1, LRRFIP1, LY75, MALL, MMP3, MTDH, MVP, NFIB, NQO1, NR2F6, PCK1, PFN2, PLA2G2A, PLK1, PLS1, PRRC2C, PSCA, PSRC1, RPS11,
S100P, SATB2, SCNN1A, SELENBP1, SH3BP5, SIRT3, SORL1, SUCLG2, THBS1, TKT, TNFRSF21, TPR, TREM1, TXNDC9, UCHL1, VAMP8
